Set: COG2
Species: Homo sapiens
Database: Harmonizome dataset CM4AI KOLF21J CRISPRi Gene Perturbation Atlas
Description: component of oligomeric golgi complex 2. This gene encodes a subunit of the conserved oligomeric Golgi complex that is required for maintaining normal structure and activity of the Golgi complex. The encoded protein specifically interacts with the USO1 vesicle docking protein and may be necessary for normal Golgi ribbon formation and trafficking of Golgi enzymes. Mutations of this gene are associated with abnormal glycosylation within the Golgi apparatus. Alternative splicing results in multiple transcript variants.[provided by RefSeq, Feb 2009] (NCBI Entrez Gene Database, 22796)
Set type: gene perturbation
Association: gene-gene perturbation associations by differential expression of gene A following perturbation of gene B
Measurement: gene expression by RNA-seq

Increased expression (246):
SLC22A11, OR10A4, SH2D6, LRRC56, PAX6, SLC22A13, BMP8B, FAM90A1, FAM156B, ASB10, C19orf67, SIRPB1, PGBDF, PRODH2, TAS2R3, HNF4A, UPK3A, PARP3, DNAJC5B, SLC6A4, SLC26A1, FBXL8, DUXA, BTC, NUGGC,
GPR26, LYNX1, SLC22A6, GAD1, NR4A3, CNTN2, HIGD1C, OR9K2, MMRN1, MAGEC3, OR14A2, OR51I2, OIT3, HMX3, RPEL1, SP7, LY6G6F, PTGER4, LCN12, CELA1, S100A1, OXT, TAS2R10, ADH6, PTGS1,
IFITM10, PVRIG, LOC124901449, DEFB108B, SLC7A13, PTH1R, GBP4, AVPR1A, PROP1, CD300LF, MYH6, HEY1, DNAAF1, IRAG2, H1-6, H3-5, EPCIP, DAAM2-AS1, CIMIP3, CIMAP1D, H4C14, SMIM43, EZHIP, ACP4, CLEC20A,
MAJIN, ASB11, ABCC11, IFIT1B, C1QTNF9, MIA, AWAT1, TLR1, HPR, MAG, DSG1, PTPRH, PCDHA3, FOXD2, CDKN2A, SLC10A1, NR0B1, SAG, FOXC1, WNT16, BHLHE41, C15orf62, CNTN6, LTF, ACE2,
TAS1R3, PGA5, LOC390937, DGCR6, ITGBL1, BCO1, A3GALT2, PCDHGB1, VWA7, MORC1, TIGIT, ZP1, CER1, CATIP, ANKRD62, IL12A, ECM1, BTNL3, IGF2, VWA3B, F2RL2, PCDHGA4, OR5H14, CAMK2B, CAMK2A,
GOLGA6C, QNG1, BTNL9, BTNL8, CPA5, FATE1, CEBPA, ZNF541, CERS3, SOWAHA, KCNK2, DRD2, ASTL, SPATA9, HEPACAM, GCM1, ITPKA, SERPINB3, PRAP1, IL20, SP140L, PPP1R27, EOMES, CLCA1, BHLHA15,
PHACTR3, TGM7, ITGA8, PADI1, HMGB4, CLCA2, SCNN1B, GSTA1, NKX6-3, TF, MT1A, C1orf105, PXT1, PSORS1C2, DEFB134, PATE2, POU4F1, PRR35, RERGL, TNS3, CDHR4, HOGA1, OLFML1, ARHGEF33, CBFA2T3,
ADRA2B, UXT, ELP5, MED17, RFX3, TES, NUCLEOLIN, NDRG2, KY, EDF1, GARIN5A, ZIC2, LLPH, PTMA, CKMT1B, MSI1, NMD3, ARPC5L, RAB36, MT1E, PKLR, CSF1R, TOP6BL, TJAP1, ZNF879,
ATP8B1, ARMC12, SEPTIN8, GNAO1, ETNPPL, QTRT1, COPS2, PSMB10, SCN8A, COPB1, DCTN5, MANEAL, SDHA, LSM11, KIAA0753, REEP3, GDPD2, PSMB1, AFAP1, STK32C, REXO4, TXN, DDX60L, PPP1R12C, C17orf100,
CMSS1, HMGCS1, ARG1, B3GNT4, ITIH4, PCSK1N, FLI1, GNAT2, C1QTNF2, ACOX2, HSPA14, FANCC, RHOT1, IFT27, PDPN, TEF, AFG3L2, SDF2L1, ZNF518A, ATP6V0A1, FBXO48

Decreased expression (113):
- C4orf36 (chromosome 4 open reading frame 36)
- MTMR4 (myotubularin related protein 4)
- SIGLEC10 (sialic acid binding Ig like lectin 10)
- SCN3B (sodium voltage-gated channel beta subunit 3)
- ZNF671 (zinc finger protein 671)
- GSG1 (germ cell associated 1)
- MEI4 (meiotic double-stranded break formation protein 4)
- INTS14 (integrator complex subunit 14)
- SLC49A3 (solute carrier family 49 member 3)
- WWC2 (WW and C2 domain containing 2)
- LCP2 (lymphocyte cytosolic protein 2)
- OR14A16 (olfactory receptor family 14 subfamily A member 16)
- ZNF503 (zinc finger protein 503)
- DAND5 (DAN domain BMP antagonist family member 5)
- SLC6A1 (solute carrier family 6 member 1)
- KCNH4 (potassium voltage-gated channel subfamily H member 4)
- SLC44A4 (solute carrier family 44 member 4)
- CACNG3 (calcium voltage-gated channel auxiliary subunit gamma 3)
- SHE (Src homology 2 domain containing E)
- C2orf78 (chromosome 2 open reading frame 78)
- GPR20 (G protein-coupled receptor 20)
- SLC25A41 (solute carrier family 25 member 41)
- ST8SIA4 (ST8 alpha-N-acetyl-neuraminide alpha-2,8-sialyltransferase 4)
- SPINK1 (serine peptidase inhibitor Kazal type 1)
- SPAM1 (sperm adhesion molecule 1)
- TWIST1 (twist family bHLH transcription factor 1)
- RHOV (ras homolog family member V)
- SCG2 (secretogranin II)
- POTEJ (POTE ankyrin domain family member J)
- CSTA (cystatin A)
- ANKRD53 (ankyrin repeat domain 53)
- REP15 (RAB15 effector protein)
- EGR2 (early growth response 2)
- EFCC1 (EF-hand and coiled-coil domain containing 1)
- TRHDE (thyrotropin releasing hormone degrading enzyme)
- CLIP4 (CAP-Gly domain containing linker protein family member 4)
- TRHR (thyrotropin releasing hormone receptor)
- ARHGAP40 (Rho GTPase activating protein 40)
- AGT (angiotensinogen)
- HLA-DMB (major histocompatibility complex, class II, DM beta)
- OTOA (otoancorin)
- PRB2 (proline rich protein BstNI subfamily 2)
- PIWIL3 (piwi like RNA-mediated gene silencing 3)
- DVL2 (dishevelled segment polarity protein 2)
- SZT2 (SZT2 subunit of KICSTOR complex)
- CDH4 (cadherin 4)
- UNC5CL (unc-5 family C-terminal like)
- GPHA2 (glycoprotein hormone subunit alpha 2)
- TINF2 (TERF1 interacting nuclear factor 2)
- RECQL4 (RecQ like helicase 4)
- INHBA (inhibin subunit beta A)
- CIC (capicua transcriptional repressor)
- LIN9 (lin-9 DREAM MuvB core complex component)
- EWSR1 (EWS RNA binding protein 1)
- THAP10 (THAP domain containing 10)
- COG2 (component of oligomeric golgi complex 2)
- RUNX2 (RUNX family transcription factor 2)
- CAPN11 (calpain 11)
- CHRNB2 (cholinergic receptor nicotinic beta 2 subunit)
- TAFA1 (TAFA chemokine like family member 1)
- INHA (inhibin subunit alpha)
- NUTM1 (NUT midline carcinoma family member 1)
- CCKBR (cholecystokinin B receptor)
- RAB6B (RAB6B, member RAS oncogene family)
- SMARCAD1 (SNF2 related chromatin remodeling ATPase with DExD box 1)
- CA8 (carbonic anhydrase 8 (inactive))
- ATG101 (autophagy related 101)
- CCDC43 (coiled-coil domain containing 43)
- NTN4 (netrin 4)
- ZNF106 (zinc finger protein 106)
- ALDH1L1 (aldehyde dehydrogenase 1 family member L1)
- DUSP2 (dual specificity phosphatase 2)
- MTR (5-methyltetrahydrofolate-homocysteine methyltransferase)
- ZNF570 (zinc finger protein 570)
- ZNF317 (zinc finger protein 317)
- FAM3B (FAM3 metabolism regulating signaling molecule B)
- GPR78 (G protein-coupled receptor 78)
- GET4 (guided entry of tail-anchored proteins factor 4)
- NOP56 (NOP56 ribonucleoprotein)
- CDH24 (cadherin 24)
- ZC3H11A (zinc finger CCCH-type containing 11A)
- PRRC2B (proline rich coiled-coil 2B)
- MAGI2 (membrane associated guanylate kinase, WW and PDZ domain containing 2)
- STX8 (syntaxin 8)
- GINS3 (GINS complex subunit 3)
- ICE1 (interactor of little elongation complex ELL subunit 1)
- AFAP1L2 (actin filament associated protein 1 like 2)
- ZEB1 (zinc finger E-box binding homeobox 1)
- SNX6 (sorting nexin 6)
- GINS1 (GINS complex subunit 1)
- UNC5A (unc-5 netrin receptor A)
- SMOC1 (SPARC related modular calcium binding 1)
- NLRP2 (NLR family pyrin domain containing 2)
- MDGA2 (MAM domain containing glycosylphosphatidylinositol anchor 2)
- MLF1 (myeloid leukemia factor 1)
- TUBG2 (tubulin gamma 2)
- DPH5 (diphthamide biosynthesis 5)
- ZCCHC10 (zinc finger CCHC-type containing 10)
- METAP1D (methionyl aminopeptidase type 1D, mitochondrial)
- PIGBOS1 (PIGB opposite strand 1)
- USP4 (ubiquitin specific peptidase 4)
- SEC24B (SEC24 homolog B, COPII component)
- DLGAP1 (DLG associated protein 1)
- GNA13 (G protein subunit alpha 13)
- RPUSD4 (RNA pseudouridine synthase D4)
- PPP4R2 (protein phosphatase 4 regulatory subunit 2)
- TAFAZZIN (tafazzin, phospholipid-lysophospholipid transacylase)
- PRICKLE2 (prickle planar cell polarity protein 2)
- G3BP1 (G3BP stress granule assembly factor 1)
- TRRAP (transformation/transcription domain associated protein)
- TULP2 (TUB like protein 2)
- STAMBP (STAM binding protein)
- EXOC1 (exocyst complex component 1)
